Organism: Homo sapiens
Source: Enrichr library HDSigDB Human 2021
Set type: gene signatures collected for Huntington's disease research
Resource: https://www.hdinhd.org/

Genes (10):
BCAN, CACNG4, VCAN, SCRG1, GRIA3, PLPPR1, EDNRB, PCDH15, GPR17, CSPG4

Gene set: Markers Present In Podgora OPCs PMID26727548
Study: PMID:26727548
